# MYL9

Organism: Homo sapiens
Source: CM4AI KOLF21J CRISPRi Gene Perturbation Atlas, Harmonizome

Up-regulated genes (242):
FSCN2, NOX3, ATP6V0D2, SIM1, DSG3, HEPN1, TRIM35, TCAF2, TAS2R42, FCRLB, CALM3, GLIPR2, MLANA, NGB, CENPE, IL17F, ALG10B, VWA3B, CABP5, RNF34, HNRNPH1, MEP1A, OR2D2, LHX3, DRP2,
TIMM50, PDF, DNAH12, SAA2, KCNA2, TBX1, ARSH, PRSS33, COPZ2, GPX5, ZKSCAN2, ERVV-1, CACNA1S, APOBEC3B, DUOX2, OR52E5, COX4I2, DDTL, SPMIP10, ACAT1, CCDC59, C2orf78, MAT2A, ACSM5, COG7,
CFAP97D1, CDH9, WNT11, KANK4, RNASE7, TRAPPC6B, STMN1, IL17REL, ADAT3, PCDH8, SLCO1C1, LSM7, ANGPTL6, BTNL3, ZNF614, CXorf58, TSGA13, PPP1R14D, UNC45B, OR2L2, GAL3ST2, PF4, PCDHB1, NXPE1, CAPN9,
ADH1C, ZC3H11D, LSM5, SMAD4, DIS3L2, RSPH6A, ROBO4, ZAP70, KRT17, UTS2, ZNF541, CATIP, GNAZ, CRISPLD1, GBP3, FAM110A, FCER2, PGA3, GYS2, RABGAP1L, TPTE, CDH7, HTRA4, SLC7A13, CHRND,
ECSCR, ERBB4, TCEANC2, TLR5, CYP1A1, DEPTOR, CMPK2, TXK, SLC34A1, HTR4, TSPAN8, RCE1, GMCL2, LY6L, RAD18, CLIC5, SGCA, CDKN2C, NECAB1, ADAM2, ANKRD13C, TAS2R1, TYROBP, NT5DC4, TMEM151B,
H2AJ, ITGAD, SHOX2, HHLA2, SP140, LILRA4, GARIN6, PTH, FOLR2, CASP4, OR4N2, PNPLA1, GPR50, SUPT4H1, TSTD1, CLEC18C, XPNPEP2, C19orf44, ITSN2, FGFBP3, TMEM191B, NKPD1, P3H4, CBY2, COMMD1,
RRAD, CIITA, ZP2, FOXB2, IL1R2, TCN1, NDUFC1, IQCJ, SLC30A4, P2RX6, DPP4, ALDH1A2, KRT80, CD33, CGB2, TAP2, C12orf56, SLC2A13, C22orf31, UGT2B15, ALOXE3, LAMA3, SDCCAG8, RIC3, CRYBA1,
SVOP, CTSS, RNGTT, CYP4F22, TFPI, TERB1, DHDDS, IER3, TMEM176B, CDH17, SP5, IRX5, GOLGA6L25, PAX2, PCK1, PRSS54, GATA1, C16orf78, FOXA2, FAM86B2, CAND2, MYO16, CRX, SOX1, VCX3A,
DIRAS2, HLCS, VXN, FOXD1, ZMYND12, CA12, IL34, LDB3, KLHL6, LEP, TIMD4, RTF1, CYP4B1, ITK, CHRFAM7A, NHLRC4, INSRR, TMOD4, FBXO47, SERINC4, SCEL, LNX1, MR1, HSFX4, CATSPERZ,
PAPOLG, TDRD9, ANKRD55, GABPA, GLUD2, VSNL1, PLCD1, PSCA, NPAT, INVS, BFSP2, ZNF808, PGA4, MDH1, NTRK2, CA6, SLC9C1
